Organism: Homo sapiens
Source: Harmonizome dataset LINCS L1000 CMAP CRISPR Knockout Consensus Signatures
Set type: gene perturbation
Association: gene-gene associations by differential expression of gene A following perturbation of gene B
Measurement: gene expression by L1000 assay

Increased expression (250):
TLR4, EIF1AY, E2F2, CHAC1, JCHAIN, MALL, KDM5D, CPA3, S100A2, TM4SF1, SLC14A1, DEPP1, CHPT1, DNAJA3, SPRR1B, EREG, LTBP1, TUBB2A, KRT14, HSPB1, KRT15, QDPR, S100A7, GARS1, SPRR2B,
SOX9, NUDT4, KRT6A, ZBTB18, KRT6B, PKP1, SAP30, CHI3L2, TNC, IARS2, LYPLA1, WASHC4, NPY, SCEL, VAMP5, CRCT1, CEACAM1, CARMIL1, IL6ST, HMGCS1, SERPINB5, KANK1, GIMAP4, GALNT14, CAB39,
GASK1B, SPTSSA, KIF1B, EEF1AKMT3, TARBP1, KCNJ15, LAMP3, PEX6, CD59, NIBAN1, SIRT3, ACP3, KLK10, CSGALNACT1, ZBTB16, SERPINB2, PDZK1IP1, SPRR1A, EFNB2, EMP1, DSC2, ID1, KIF20A, DSP, KLF9,
CEP70, MRTFB, CXADR, WNK1, SMARCA1, DSG1, KLHL21, CALB1, LY96, ALDH1A3, KLK11, UQCRH, RHCG, EXOC5, CALCRL, AK4, KRT1, LAPTM4B, SCARB2, SQLE, REEP5, STOM, AQP1, STAB1, PI3,
PRKAR2B, LMO3, MEA1, CCNG2, CAVIN2, MRPS2, GALNT1, VEGFC, SLC2A5, PPP1R11, CRNN, TSC22D1, PLVAP, DRG1, CLCA2, SPINK5, RNF38, SEMA3A, PSMD10, FABP1, EAF2, RNASE1, MAN1A1, DCBLD2, IFITM1,
SEC14L1, POSTN, ARHGDIB, DDX3Y, ATP1A1, EGF, MAP7, CWH43, SST, MARCKS, APOLD1, RTN4, FOXC1, SLURP1, DESI1, IVL, NGRN, PAICS, CRYL1, PDE4B, RIDA, SLC4A1, PER1, BPGM, RALB,
CLCN3, GSPT1, WASF2, PIEZO1, USP7, CSF2RB, ERBB3, RAB1A, KRT16, ELL2, UAP1, LMAN1, BMERB1, SET, CNOT7, GLO1, RPS5, GIMAP5, RCHY1, EPAS1, TAL1, AUTS2, TTTY15, FGF13, RANBP9,
JPT1, ST6GAL1, PIK3CB, RGS20, TYR, EHF, CLIP1, SSR1, TMEM158, RHOB, MXI1, ATP5PD, SMIM8, SYBU, CLEC2B, DDX11, RC3H2, FXYD5, BCLAF1, OXSR1, ADGRA3, MAPK1IP1L, RBM47, CRYBG1, TUBB3,
ANKRD17, ATP2B4, PRPSAP1, GIMAP6, FOXF1, PARVB, WAC, AQP3, CREB1, UNC13B, USP9Y, PIK3IP1, TBX3, AHCYL1, CLC, PDE2A, MARCHF6, CALML3, TMBIM1, FABP5, GNA13, PPP1R3C, KRCC1, SMCO4, GLIPR1,
MICAL2, DOCK9, RAB25, CRLF1, H1-0, MAP3K7CL, CAPRIN1, SRPX, ITGB3, DYNLT1, TRPS1, CA12, YES1, MSMO1, PERP, FBXO11, ZNF750, ZFAND5, MAOA, HSBP1, ATP6V1C1, CD93, NUMB, ARG1, DHX29

Decreased expression (250):
SCGB2A1, IKZF1, LAMP5, ESR1, EIF2S3, GOLGA8A, GAS1, PDGFRL, FZD2, SERPINA1, SCGB1D2, KRT19, NPIPB3, PLLP, KRT8, KRT7, MDK, APBB2, TIMM17B, TPBG, DKK1, GPER1, TFF1, CASP2, MSLN,
DLK1, LGALS1, HNRNPL, ALCAM, BHLHE41, AKR1C3, UCP2, EEF1A2, NLGN4X, MUC16, TMSB15A, KRT18, ADGRG2, CCNA2, GTF2H3, LGALS13, ACKR3, MFAP5, SERPINF1, LY6E, SCG5, SFRP4, PEG3, PCSK1N, EIF5A,
HOXC6, SEZ6L2, EMX2, ZNF721, ASS1, CD200, EDN3, INAVA, EGR2, CCN2, LITAF, ATP8B1, CST3, LBH, DPYSL2, GREM1, NTS, PRR11, FADS3, TWIST1, ADO, RGS16, GUSBP3, NR3C1, NLRP2,
ANXA5, IGF1, GOLGA8H, CASP10, SEMA3C, SSPN, SLC25A6, TNNT1, HAUS2, FBN2, PTPRE, HPGD, AEBP1, ARID4A, ISYNA1, RNASET2, COL10A1, ZNF160, ADAT1, TFF3, LGR5, TGFBI, SERPINA5, CES1, FHL1,
MYRF, PNMA8A, RTN2, COL16A1, LAMA5, CXCL14, LYN, ISLR, IGFBP3, HSPA8, PQBP1, MEIS1, MAMLD1, ASRGL1, PTGIS, CSK, MUC5B, AMIGO2, APOE, PTPRM, LPCAT1, NPTX2, SCGB2A2, ZNF423, MATN2,
PTCH1, GPX4, LRP4, HSPA12A, ZNF652, ADGRL2, ANKRD11, TNNC1, POLR2D, H1-2, MBOAT7, VLDLR, ELF4, GREB1, PDGFRA, C2CD5, RGS4, RBM3, SPON2, P3H2, TCF7, OGN, COL14A1, CX3CR1, RUNX1,
ABHD6, AOX1, WT1, AKR1C2, MXRA7, H2AC25, CHRDL1, ADIRF, NOTCH2NLA, DIP2A, RAMP1, C3, DTX4, TMPRSS4, CYBA, C3orf52, HMGN3, PDZD2, TGFBR3, G0S2, ZFPM2, UCHL1, FBLN5, MEIS2, MAPKBP1,
SSR3, IRS1, TNFAIP8, SPON1, SOX17, RBBP8, S100A4, BLNK, USP11, CDKN1C, OSR2, STT3A, TRMT2B, LGALS3BP, THBS1, GUSB, NUTF2, TST, SCAND1, CDK2AP2, LAMA2, ADAM12, COMP, TASL, PPP1CA,
RXYLT1, ZNF611, FERMT2, H2BC12, TMEM45A, MMP2, CARD10, PPIB, LTBP4, PTPRN2, PDIA4, NAP1L3, SLC38A1, BATF3, TEX10, OLFML3, CDH2, STK10, FSD1, CPVL, FZD10, S100P, FILIP1L, UGT2B15, EGFL6,
APOD, ZNF224, GPC3, SLC47A1, SLIT2, PCDH9, CIB2, RBBP5, MSX1, UGCG, BAD, FBXW12, CST1, PCSK5, LAMC2, NEFH, GALNT12, MAPK13, ASPN, CEP15, APOC1, FRZB, KAZN, LOC105375355, AKR1C1

Gene set: BCL2L2
Link: https://ncbi.nlm.nih.gov/gene/599
